Organism: Homo sapiens
Source: Enrichr library LINCS L1000 Chem Pert
Set type: genes differentially expressed after treatment with a drug or compound
Resource: https://clue.io/

Up-regulated or higher (27):
ABCA1, ADAP1, ADGRG1, AGRN, AIF1, AURKA, BCKDHB, CEP76, COMT, DICER1, FOXM1, IL6ST, INO80B, KERA, KHSRP, KNL1, MLEC, NPRL3, OSBPL7, PCBD1, PLXNB2, PRDM2, TAFAZZIN, TJAP1, YME1L1,
ZNF821, ZNF83

Down-regulated or lower (17):
ABCA5, ABCF3, ACOX1, ATG3, CACNB1, CARHSP1, CPSF7, DHRS12, DPT, FAIM, HLF, KCTD5, L1CAM, MFNG, SLC25A16, SUGCT, ZNF10

Gene list: CPC006 HA1E 24H-BRD-K00317371-10.0
